# HNF1A_OE_GDS1499_252_human_HEK293 embryonic kidney cells

Organism: Homo sapiens
Source: Harmonizome dataset GEO Signatures of Differentially Expressed Genes for Gene Perturbations
Set type: gene perturbation
Association: gene-gene associations by differential expression of gene A following perturbation of gene B
Measurement: gene expression by microarray

Increased expression (215):
TNFAIP2, NLGN3, CDS2, ZNF80, LIMS3, MCTP2, HNF4G, ZNF257, RPL36, OTUD7B, PDE5A, EHF, GAS2, ORM1, PDCD4, SCRN1, HSPB3, ALDH2, CD14, IL7R, MAP4K2, PAK6, SPP1, TBXAS1, PKD2L2,
SLC26A4, GINS1, ANO3, G6PC1, PFKP, SYCP2, EFNB1, GAL3ST1, NMBR, STARD8, HIVEP1, NMUR1, CDH17, CEACAM8, SPIN2A, IER3IP1, RNF126P1, SIPA1, EHHADH, SHLD2, SLC28A1, IL18R1, EI24, DDOST, TKTL1,
CLCN6, CXCL13, PREPL, TSHZ2, HCP5, VNN1, GREM2, ZBBX, CCDC102B, ACTA2, HERPUD1, SHARPIN, SERPINA3, CDH16, ATF3, CAVIN1, MRM3, HOXD1, SCGB2A2, GIGYF2, MMP1, CDX2, HTN1, TBC1D8B, ZFP2,
DDX18, TEX28, SAMD9, TMEM100, IGLV2-23, BCCIP, ABCF1, CD1D, CD2AP, KCNA3, NLGN4Y, MMP10, ADRA1D, SCN2A, DPEP3, ACE, CHKB, LOC57399, CRTAM, BCL7C, EIF4G2, MDN1, IL3, LPA, ADARB2,
ARID4B, TXNDC9, MMADHC, PLA1A, YTHDF3, ARF5, DDC, ATP6V1E1, CAST, TBC1D12, TXK, BBOX1, ZBED2, CTNNBIP1, SLC6A7, DEFB1, TRPV4, LYPLA2P1, BAMBI, TRIM5, PPP1R1A, KCNE5, ZEB1, RAB9A, DELEC1,
RAD21L1, NEUROD4, GSG1, C1R, PIP5K1A, RPS4X, DHX35, COL19A1, DHCR7, NEUROG3, TRPC7, RAG2, DONSON, UGT2A3, BACH1, ADGRF1, FCN2, RPL13A, MAST2, ATP1B1, FRMD1, MTA2, CHL1, NAT8, MCF2L2,
HYDIN, SLC22A3, FNBP1L, AMELY, KCNA2, TRPC5, FAM50A, COLQ, ASPN, IL24, POU1F1, CSRNP3, H2BC14, DIAPH2, ZC3H11A, ELAVL4, HSD17B3, SLC25A16, SIX2, LYRM2, PSMC3, TXNRD3, ADIPOR2, NDRG3, TSPYL4,
GCNT2, IKZF5, TOX, TSPAN8, TRPC6, HDHD5, NAT10, ATP6V1G1, IFNA21, NOL8, LHX1, ACADVL, DUSP3, PTPRS, NDRG4, POU3F3, MMP3, SEMA3D, GABPA, CDH5, ATP5F1C, ZNF41, ERH, UBE2Q1, SIPA1L3,
TOE1, MAGEA6, CHRNA2, BATF, GPR6, ETV2, BRF2, GOLGA6A, NDUFA3, EXOSC1, ANO1, PTN, KLHDC4, PRDX2, GRAMD1C

Decreased expression (252):
FAM32A, SLC25A28, HOXA1, SLC67A2, NDUFA7, SLC26A6, SHCBP1, SETD5, PER3, RLN2, IFT140, NINJ1, VGLL4, TCAF1, OPN1SW, TRAM1, SOX30, TGOLN2, HCG4, RRAGB, YRDC, JTB, ZDHHC3, ATXN8OS, SMARCA5,
BTG1, HPCAL1, CYP20A1, CELF2, TFAP2B, SRSF3, CLTA, MAT2B, DELE1, TMEM131L, NGF, RNF11, DDX1, KLF5, ITGB3BP, CNKSR2, PENK, VPS54, EPHB4, COX6A1, DHRS11, EPCAM, GDAP1L1, AGRP, PDE6B,
BCL11A, RPL3L, SERPINB10, LAMB3, NR2F1, FLRT1, IL2, FAM76A, CEP350, DGKI, RTL8C, RUFY2, SLC25A13, PDE6C, STK16, H3C2, NRIP2, COMP, MYO1E, SLC34A2, FARSA, MARCKSL1, SPTLC3, SUPT4H1, SLC23A2,
MSTN, CHM, HCG26, CXCL14, GAMT, ZNF529, LRRC36, C3orf36, CCDC106, KL, LRP3, ATP2B2, SPRR2C, HSD17B14, FOXD3, B4GALT6, UGT2B4, HSPBAP1, ARL2BP, ARHGEF10L, MSC, PRKRIP1, CNTN6, OBP2A, MAGEA8,
CRCT1, PITPNC1, SERPINA10, ADH1A, UBE2G1, TIMELESS, FAH, TSPAN9, GTPBP10, KCNV2, PTGFR, STAT3, ZNRF4, IDE, POM121L9P, CCR6, MAP2K3, IHH, CSDE1, ARPP21, VPS50, PF4, ASGR1, ADGRB3, MAPKAPK5,
GOSR2, MBP, SCN4A, MAP1A, MBL2, SDHC, WARS2, LDOC1, CRYBA1, AVP, RYR1, UBB, RORC, ZDHHC24, SNRPN, FPR2, DDX52, ARHGAP19, CATSPERG, ETV5, SLC20A1, HRG, RTN1, ANKH, POU4F3,
EXOC3, TSPYL5, CDC42EP4, IPO5, NOX5, BPESC1, HGC6.3, SCUBE3, FANCF, CAPZB, SULT1A2, ST3GAL1, G3BP2, ECE2, RIBC2, TRPC4, NARS1, MGC4859, ARHGEF17, NDUFB2, RAB8B, FRMPD1, H2BC8, EBNA1BP2, MEF2D,
DDA1, NEK9, KPNA2, HSD3B1, CLXN, ADGRL1, PIGA, B3GAT1, HOXB5, CACNA2D3, NTHL1, C1QB, SCGB1A1, PPIAL4A, GRK5, ZMYM1, POLR2D, TARS1, PRPH, ZAP70, CSN1S1, UPF3B, USH2A, IMPG2, PPIL6,
PPP3CB, CHRM4, CCR9, KANK3, ANKS1B, FCN1, NEUROG1, SCN1A, LOC100130331, SPRR3, HPR, MICAL1, SLC25A5, XPO7, FGF13, DKK2, MICALL1, ATG9A, SERPIND1, CHAC1, ENAH, ATP6AP1, CUZD1, DHPS, PLSCR3,
ISLR, RNF10, GDF10, KCNJ8, CRK, TLR5, DMC1, CTCF, CD40, F3, H3C7, MORC2, KARS1, SEMA3E, SFSWAP, DENND2B, PLAC4, THY1, CXCL11, HCRTR2, LDB2, CTNNA2, NKX2-5, ACTL7B, CEPT1,
H2BC9, COL21A1

Study: GDS1499
Link: http://www.ncbi.nlm.nih.gov/geo/query/acc.cgi?acc=GDS1499
